Gene set: LJP005 MCF7 24H-AS-601245-0.37
Species: Homo sapiens
Database: Enrichr library LINCS L1000 Chem Pert
Set type: genes differentially expressed after treatment with a drug or compound
Resource: https://clue.io/

Up-regulated or higher (21):
- APLP2 (amyloid beta precursor like protein 2)
- CSGALNACT1 (chondroitin sulfate N-acetylgalactosaminyltransferase 1)
- CTBP2 (C-terminal binding protein 2)
- DHRS7 (dehydrogenase/reductase 7)
- DUSP6 (dual specificity phosphatase 6)
- FOS (Fos proto-oncogene, AP-1 transcription factor subunit)
- GDF15 (growth differentiation factor 15)
- IFT57 (intraflagellar transport 57)
- IGF2BP3 (insulin like growth factor 2 mRNA binding protein 3)
- IPO13 (importin 13)
- NPC2 (NPC intracellular cholesterol transporter 2)
- NPTX2 (neuronal pentraxin 2)
- RFX5 (regulatory factor X5)
- S100A7 (S100 calcium binding protein A7)
- SERPINA3 (serpin family A member 3)
- SFRP1 (secreted frizzled related protein 1)
- SLC25A14 (solute carrier family 25 member 14)
- TFPI (tissue factor pathway inhibitor)
- TRIM2 (tripartite motif containing 2)
- WASHC4 (WASH complex subunit 4)
- XIST (X inactive specific transcript)

Down-regulated or lower (48):
ACTA2 ADIRF AGR2 AHNAK2 ALCAM CCL4 CCND1 CD69 CDH11 CLU COL3A1 COL5A1 CP CX3CR1 DDX3Y DMD DNAJC12 EDNRA EFHD1 EIF1AY FGFR2 FGFR3 FKBP1B GJA1 GPRC5A
HPGD IFITM1 ITM2A KDM5D KIF20A MUC5B MYLK NAT1 NOTCH1 OLFML2A PGGHG RGS1 RPS4Y1 SATB1 SELENOP SPARCL1 SYNGR3 TFF3 TMEM14A TOR1A TPBG UGT2B17 VCAM1
